Mstn DEPLETION mouse GSE15349 sample 121
Mus musculus, Enrichr library Gene Perturbations from GEO

Study: GSE15349
Set type: genes differentially expressed after knockdown, knockout, mutation or overexpression of the named gene
Resource: http://www.ncbi.nlm.nih.gov/geo/

Up-regulated or higher (301):
Ubqln4, Shisa2, Ckm, Atf1, Spns2, Lpin1, Kctd9, Fam98a, Ttyh2, Sub1, Tuba8, Cox8b, Aamdc, Nnt, Hmga2-ps1, Pkia, Cst6, Vldlr, Twf2, Cep20, Acvr2a, Tmod1, Ahcy, Ndufb4c, Aldh1a1,
Myom2, Lars1, Akr1b1, LOC100505173, Trub2, Lamp1, Ddit4, Sdhb, Rps27l, Mars1, Asb2, Vcp, Pfkfb3, Decr1, Ankrd2, Pgm2, Cops2, H4c2, Retnla, Rnaset2b, Dusp10, Hadh, Mylpf, Nars1, Cpt1b,
Kctd15, Gm4354, Nploc4, H1f2, Sgk1, Mllt11, Smtnl2, Eif1, Alkbh5, Ppp1r27, Psmd12, Etfb, Golm1, Prdx3, Amd1, Zcchc24, Vcl, Ubc, Myom1, Drap1, Gpx3, Faf1, MARC2, Eno3, Acadvl,
1110002E22Rik, Psmd8, Ypel2, Plaat3, Gm16374, Lgals1, Mybph, Actr3b, Afap1l1, Atp5mj, Gadd45a, Hmgn2-ps1, Tmem223, Fos, Tgm2, Fth1, 4930429F24Rik, H19, Snrpd3, Srpra, Smox, Amfr, Tnfaip2, Mlf1, Tbx15,
Agl, Mapkapk5, Ywhae, Yaf2, Msrb1, Ackr3, Cyb5r1, Nipsnap2, Laptm4b, Pygm, Psmd6, Gm3150, Ss18l2, Pgk1, Hk2, Phka1, Tnnt3, Rap2c, Pfn2, Ociad2, Sms, Mybpc2, Ostm1, Fhip2b, Gm4076,
Map2k1, Nt5dc3, H4c8, Egr1, Lonrf1, Rnf144b, Ndufb5, Actg1, Ndufa9, Sra1, Naca, LOC100504128, Dnajc15, Csrp3, Hcfc1r1, Cbr2, Elob, Phpt1, Arfgap2, Rasd2, Hddc2, Atraid, Snhg6, LOC106740, Eef2k,
Mospd1, Actn3, Dhrs7c, Prmt1, Phkb, Tstd2, Amigo1, H2ac18, Cnst, C78339, Cd24a, Acacb, Gm10221, Rai2, Qdpr, Ddit4l, Gyg1, B3galnt2, Amotl1, Myl3, Guk1, Ccdc43, Skp1, E430024C06RIK, Eci1,
Tmem87a, Carnmt1, Hspb8, Ppp1r14b, Pkm, Odc1, Tma7, Ldb3, Pebp1, Smim13, Ttll7, Ubac1, Cops8, Jpt1, Polr2l, Uqcc5, Ces1d, Larp1, AI426330, Des, Mpc1, GM19586, Tsc22d3, Chchd2, Gnpnat1,
Irs1, H2bc4, Ptp4a3, Trim63, Ccng1, Atp5f1b, Ufc1, Apold1, Fez2, H2bc13, Saraf, Eef1g, Prxl2b, Xrcc5, Naxe, Ppp1r3c, Pdk4, H3c14, Plcd4, GM19831, Cish, Igfbp5, Myl1, Slc25a4, Tpd52l1,
Gdap1, Maged2, Nfil3, Trp53inp2, Ndrg2, Ca3, Sar1b, Aimp2, Gstm5, H4c3, Pvalb, Tmod4, Map2k6, Dipk1a, Sqstm1, Lyrm4, Gpi1, Tpm2, Ech1, Ubl7, Fbxo32, Rps24, Exoc7, Plekhb1, Glul,
Ypel5, Neb, Cmbl, Hint2, Trappc2l, Nek9, Wnk1, Pla2g4e, Rps14, Acadsb, Pbxip1, Six1, Gadd45g, Amot, Psmb7, Psmd1, Map1lc3a, Smpx, Eif3e, Smg7, Ppp1r1a, Itgb1bp2, Mgst3, Rhobtb1, Gapdh,
Gpx1, S100a1, Cbfb, Ky, Klf10, Tmem170b, Hbb-b1, Mettl21e, Gpt2, Ssr3, Ubb-ps, Cited2, Dynll2, Myf6, Actc1, Slc25a20, Prkab2, Slc38a4, Mid1ip1, Gcsh, Timm23, Rps20, Cdkal1, Oaz1, Apoo,
Nmrk2

Down-regulated or lower (299):
Myadm, Rpl36, Neat1, Col6a1, Pfdn1, C1qb, S100a6, Rpl13a, Eef1a1, Dusp26, AI503316, Sparc, Gsn, Rpl4, Bag1, Fstl1, Tmsb10, Rpl22l1, Srl, 9530086O07Rik, Tnmd, Mb, Tnnc1, Rpl23, Col1a2,
Col5a2, Rplp1, Mfap5, Pdcd4, Ogn, Rps27a, Rpl7, 2310040G24Rik, Ifrd1, Rps3a1, Tgfbi, Mrpl18, Myh7, Nrep, Psap, Ddx17, Ppia, Abra, Luc7l3, Psmc4, Cilp, Gm12191, Snhg8, LHFP, Rplp0,
Pptc7, Tecr, Egln1, Ttn, Itm2b, Csnk2b, Klhl30, Aplnr, Vbp1, Lmod2, Mief2, Rps16-ps2, Rplp2, Cox5b, Srebf1, Gm12508, Fnip1, Ndufb10, Hspb6, Tead1, Marcks, Ero1a, Rpl14, Pdzrn3, Ubxn2a,
Rpl39, Tmem182, Clk1, Ftl2-ps, Atp6ap2, Ctss, Rbm20, C3, Atp11b, Serpine2, Hnrnpa2b1, Ndufs1, Atp2a2, Rps18-ps6, Tcea3, Actn2, Art3, Atp5pd, Mmp2, Rps29, Cox6a1, Casq1, 2310065F04Rik, Cfl1, Rpl18,
Plac9, Tnnt1, Rpl10, Fau, Myot, LOC100503186, Atp1a2, Myh2, Efemp1, Fkbp3, Cnn3, Rps26, Mss51, Tprg1l, Gpc1, Ndufa13, Vdac1, Lsm6, Tcap, Tuba1b, Rpl17-ps10, Uqcrh, Pink1, Pabpn1, Myl2,
Col6a2, Uba52, Lancl1, Pltp, Calr, Acta1, Ryr1, Hrc, Tceal7, Prps1, Elovl5, Atp5po, Pgam2, Nexn, Gm10709, Cmya5, Clu, Hjv, Thbd, Ptges3, Shisa4, D2Ertd612e, Tapbp, Micos10, Hmgn1,
Ankrd23, Scd1, Cav1, Akr1a1, Capn3, Ndufa1, Apod, Tmsb4x, Eif4a2, Rilpl1, Arglu1, Rpl14-ps1, Pcolce, Ftl1, Idh3g, Reep1, Rpl37rt, Atp5pb, Cln5, Ndufa2, LOC100503055, Col3a1, Phf5a, D2hgdh, Jund,
Igfbp7, Crip1, Slc2a1, Tpi1, Rtn2, Eif3i, Fabp4, Rpl41, Rps8, Qser1, 2310002L09Rik, Rps6-ps4, LOC100504949, Lyz2, Ly6c1, Pkd2, Fam174c, Cd81, Atp5f1c, Rpl35, Mirlet7d, Bex1, Pttg1, Tmem250, Oip5os1,
Rpl3, Gm10335, Sparcl1, Dcn, Srsf5, Hoxd8, Syngr2, Cd34, Ndufa5, Ccdc50, Hoxd9, Rpl19, D9Ertd256e, Svil, Ifitm3, Gm7536, Laptm4a, Idh3a, Atp6ap1, Mbp, Retreg1, Rpl26, Dynll1, Tuba1a, Eno1b,
Smyd2, Ptma, Kera, Tmem109, Erdr1x, Col4a1, S100a10, Rps19, Gm14434, Dpt, Fitm2, Acadm, Rpl9, Serpinf1, Mgp, Vim, Gstm2, Cst3, Atp5f1e, Rps5, Mpz, Cryab, Yipf7, Ndufs3, Rpl31-ps12,
Cnbp, Rps28, 1110059G02Rik, Padi2, Rpl35a, Anapc5, Sh3bgrl3, Maf, Chad, Atp1b1, Ly6a, Col4a2, Serping1, Ly6e, Cct2, Ctsd, Htra1, Inmt, Rps21, Gm6788, Pmp22, Rpl8, Col1a1, Fxyd6, Rps27rt,
Chordc1, Cab39, Anxa3, Fmod, Ndufs2, Prr13, Rpl18a, Nek7, Dek, Ndufs7, Fxyd1, Hspa8, Cox6c, Rpl28, Pls3, Cacng1, Ifitm2, Rps17, Park7, Dnaja4, Mrln, S100a11, Sptan1, Thbs4
